# SEMA3F

Organism: Homo sapiens
Source: Harmonizome dataset CM4AI KOLF21J CRISPRi Gene Perturbation Atlas
Set type: gene perturbation
Association: gene-gene perturbation associations by differential expression of gene A following perturbation of gene B
Measurement: gene expression by RNA-seq

sema domain, immunoglobulin domain (Ig), short basic domain, secreted, (semaphorin) 3F. The semaphorins are a family of proteins that are involved in signaling. All the family members have a secretion signal, a 500-amino acid sema domain, and 16 conserved cysteine residues (Kolodkin et al., 1993 [PubMed 8269517]). Sequence comparisons have grouped the secreted semaphorins into 3 general classes, all of which also have an immunoglobulin domain. The semaphorin III family, consisting of human semaphorin III (SEMA3A; MIM 603961), chicken collapsin, and mouse semaphorins A, D, and E, all have a basic domain at the C terminus. Chicken collapsin contributes to path finding by axons during development by inhibiting extension of growth cones (Luo et al., 1993 [PubMed 8402908]) through an interaction with a collapsin response mediator protein of relative molecular mass 62K (CRMP62) (Goshima et al., 1995 [PubMed 7637782]), a putative homolog of an axonal guidance associated UNC33 gene product (MIM 601168). SEMA3F is a secreted member of the semaphorin III family.[supplied by OMIM, Mar 2008] (NCBI Entrez Gene Database, 6405)

Increased expression (250):
CDKN2A, ITGB3, MAT1A, AHSG, PLB1, ANKRD33, AXDND1, ARGFX, LRRK2, GRXCR2, HSPB6, DRD2, FCRL5, CCDC27, IL1R1, PGA5, GOLGA6A, MUC20, CHRNG, CDH17, NR1H4, CSNK1A1L, P2RX7, NWD1, ARHGDIB,
DNAAF8, IRX4, CNGB1, DRC1, GRM6, CACNG3, PENK, ZNF831, CLCN1, CALR3, HORMAD1, CD6, IRAK4, BBC3, UGT1A7, HCRTR1, PDE6A, TXNDC8, PARP3, ANKRD22, SLC26A4, IYD, PDYN, UMOD, SLC15A5,
HLA-DRB5, TAS2R13, GALR2, TKTL1, SPACA5, GAD2, SPAG8, DDX53, NUDCD3, LCN12, KCNJ9, CCDC38, SIGLEC6, SPINT3, TRPV6, CYP4F12, F7, GUCY2F, FSCN2, GPR78, SPMIP11, HTRA4, STX11, SPATA31C1, PDF,
CEACAM8, CATSPERH, GRID2, SAG, MIOX, ZNF442, ST6GALNAC1, SPATS1, LOC124903372, DEFB131B, DIPK1C, RNF227, JAML, LRATD1, CCN6, CFAP65, ANGPTL8, EIF2S3B, OR52E4, FAM228A, HTR3C, MAGEB2, PTPRC, LOC124906892, IZUMO4,
PVRIG, FAM153A, TBX20, USH1G, SYCP1, TAS2R5, DSG1, VMA21, ARL14EPL, MROH5, SBSN, CCR8, FOXI2, PIWIL1, RASAL3, C1QL4, DNASE2B, SCRT1, NDRG1, SERINC4, SERPINA5, SMIM22, OR9Q1, IL40, KLK3,
SLFN12L, SPATA22, TRIM23, ECM1, PRPH, TMIGD3, ALOX5AP, STMND1, CARNS1, SLITRK1, PPEF2, PATE2, AGXT2, FICD, TDRD10, MAB21L1, IL21R, POU2AF1, KLF1, HSPA1L, S100Z, OR9A2, RSPH10B2, HSD17B13, EDN2,
CGB7, PAGE4, FNDC9, ZNF366, FBXO39, MBOAT4, LY96, TPH1, CTSS, PGR, HMGB4, ZC2HC1B, TMEM215, IL37, TAS2R43, OR51I2, RAB7B, NLRP9, MROH2A, LRRC24, DMRTB1, IGFN1, NR2F2, PADI1, GRAPL,
ZBED6, LYZ, PRSS37, APOL3, AGAP2, CGA, TF, SLC17A8, FGR, ANKRD2, FUBP1, DTNA, NREP, MROH6, CNTN5, RPL14, CDCA8, ZNF319, FRS2, FBXO3, TOB1, C2orf15, NUDT2, CXCL13, CLN5,
KDELR1, CALHM2, NEB, TRMT11, TLE4, TSPYL4, SNX7, RPRM, PALLD, TUBB1, FAM163A, LRRC36, KIAA1191, PFKP, XPO5, SPATA7, TFDP2, SOS1, KCNK12, AMER1, KDM6A, ST3GAL4, KCTD8, THUMPD3, TMEM87B,
TMX3, SEPTIN4, ZC3H12C, GEMIN7, PICK1, CTSO, RB1CC1, OLFM1, SLC26A3, SFI1, RNF25, USP47, HEPH, PHF20L1, SSBP4, ANKRD30BL, RNF10, SPRED1, PRR14L, C14orf39, TMEFF1, FIGNL2, C20orf96, RBBP6, BRWD1

Decreased expression (121):
- VWF (von Willebrand factor)
- TSKS (testis specific serine kinase substrate)
- KLK13 (kallikrein related peptidase 13)
- CD96 (CD96 molecule)
- LGR6 (leucine rich repeat containing G protein-coupled receptor 6)
- DNAI1 (dynein axonemal intermediate chain 1)
- AHRR (aryl hydrocarbon receptor repressor)
- SLC45A1 (solute carrier family 45 member 1)
- MSANTD1 (Myb/SANT DNA binding domain containing 1)
- CRB1 (crumbs cell polarity complex component 1)
- TMPRSS12 (transmembrane serine protease 12)
- ANKRD29 (ankyrin repeat domain 29)
- LILRA6 (leukocyte immunoglobulin like receptor A6)
- AIDA (axin interactor, dorsalization associated)
- NAP1L5 (nucleosome assembly protein 1 like 5)
- MAEL (maelstrom spermatogenic transposon silencer)
- MEI1 (meiotic double-stranded break formation protein 1)
- FNDC7 (fibronectin type III domain containing 7)
- MFAP4 (microfibril associated protein 4)
- ATF7 (activating transcription factor 7)
- MOGAT3 (monoacylglycerol O-acyltransferase 3)
- THRSP (thyroid hormone responsive)
- TRIM73 (tripartite motif containing 73)
- SLC35B4 (solute carrier family 35 member B4)
- MPZ (myelin protein zero)
- MTX3 (metaxin 3)
- THSD1 (thrombospondin type 1 domain containing 1)
- KLLN (killin, p53 regulated DNA replication inhibitor)
- TPPP (tubulin polymerization promoting protein)
- GAD1 (glutamate decarboxylase 1)
- ACRBP (acrosin binding protein)
- WEE2 (WEE2 oocyte meiosis inhibiting kinase)
- POMC (proopiomelanocortin)
- AOAH (acyloxyacyl hydrolase)
- XK (X-linked Kx blood group antigen, Kell and VPS13A binding protein)
- CKM (creatine kinase, M-type)
- TTBK1 (tau tubulin kinase 1)
- TEX101 (testis expressed 101)
- CLEC4A (C-type lectin domain family 4 member A)
- GNS (glucosamine (N-acetyl)-6-sulfatase)
- KIZ (kizuna centrosomal protein)
- WFDC8 (WAP four-disulfide core domain 8)
- WNT9B (Wnt family member 9B)
- S100A14 (S100 calcium binding protein A14)
- PPP1R27 (protein phosphatase 1 regulatory subunit 27)
- ZNF572 (zinc finger protein 572)
- KLHL1 (kelch like family member 1)
- CPZ (carboxypeptidase Z)
- GFI1B (growth factor independent 1B transcriptional repressor)
- ART3 (ADP-ribosyltransferase 3 (inactive))
- SLC24A4 (solute carrier family 24 member 4)
- FBLN7 (fibulin 7)
- NR1D1 (nuclear receptor subfamily 1 group D member 1)
- UCK2 (uridine-cytidine kinase 2)
- FLOT1 (flotillin 1)
- FANCI (FA complementation group I)
- KDM6B (lysine demethylase 6B)
- PTK7 (protein tyrosine kinase 7 (inactive))
- AMIGO2 (adhesion molecule with Ig like domain 2)
- FANCA (FA complementation group A)
- PCGF1 (polycomb group ring finger 1)
- SLTM (SAFB like transcription modulator)
- AARS2 (alanyl-tRNA synthetase 2, mitochondrial)
- PLD1 (phospholipase D1)
- PTPRU (protein tyrosine phosphatase receptor type U)
- MLYCD (malonyl-CoA decarboxylase)
- LRRC34 (leucine rich repeat containing 34)
- KIF27 (kinesin family member 27)
- ZNF780A (zinc finger protein 780A)
- TACC3 (transforming acidic coiled-coil containing protein 3)
- PAM (peptidylglycine alpha-amidating monooxygenase)
- MN1 (MN1 proto-oncogene, transcriptional regulator)
- CLCN7 (Cl-/H+ antiporter 7)
- SLC1A6 (solute carrier family 1 member 6)
- TSC1 (TSC complex subunit 1)
- SDC1 (syndecan 1)
- NOP56 (NOP56 ribonucleoprotein)
- PRKCG (protein kinase C gamma)
- CDNF (cerebral dopamine neurotrophic factor)
- ALDH1L1 (aldehyde dehydrogenase 1 family member L1)
- MAGOH (mago homolog, exon junction complex subunit)
- CIB2 (calcium and integrin binding family member 2)
- SNX6 (sorting nexin 6)
- LEFTY1 (left-right determination factor 1)
- TRAM2 (translocation associated membrane protein 2)
- ZBTB34 (zinc finger and BTB domain containing 34)
- PRKD2 (protein kinase D2)
- TFCP2 (transcription factor CP2)
- GPC3 (glypican 3)
- TMEM106C (transmembrane protein 106C)
- FYTTD1 (forty-two-three domain containing 1)
- PANX2 (pannexin 2)
- BST1 (bone marrow stromal cell antigen 1)
- TM6SF1 (transmembrane 6 superfamily member 1)
- LAMP5 (lysosome associated membrane protein 5)
- PRXL2A (peroxiredoxin like 2A)
- DRC10 (dynein regulatory complex subunit 10)
- VIRMA (vir like m6A methyltransferase associated)
- FANCE (FA complementation group E)
- CRCP (CGRP receptor component)
- KLHL11 (kelch like family member 11)
- C11orf65 (chromosome 11 open reading frame 65)
- UPK3BL1 (uroplakin 3B like 1)
- RBL1 (RB transcriptional corepressor like 1)
- ALG13 (ALG13 UDP-N-acetylglucosaminyltransferase subunit)
- ZMYM3 (zinc finger MYM-type containing 3)
- NPAT (nuclear protein, coactivator of histone transcription)
- CACNG8 (calcium voltage-gated channel auxiliary subunit gamma 8)
- IQSEC3 (IQ motif and Sec7 domain ArfGEF 3)
- CSNK2A1 (casein kinase 2 alpha 1)
- DYNLT3 (dynein light chain Tctex-type 3)
- PIWIL4 (piwi like RNA-mediated gene silencing 4)
- CDK11A (cyclin dependent kinase 11A)
- SH3RF2 (SH3 domain containing ring finger 2)
- GNB4 (G protein subunit beta 4)
- RUVBL2 (RuvB like AAA ATPase 2)
- DHRS7B (dehydrogenase/reductase 7B)
- GASK1A (golgi associated kinase 1A)
- PPIL3 (peptidylprolyl isomerase like 3)
- TKT (transketolase)
- PRDM14 (PR/SET domain 14)
